Silenced gene: SLC25A1
Species: Homo sapiens
Database: CM4AI KOLF21J CRISPRi Gene Perturbation Atlas, Harmonizome

Up-regulated genes (249):
ABI2, ACKR2, ACOT1, ACTL8, ADGB, AGXT, AGXT2, AHDC1, AKR7L, ALG10B, ALS2, APOL1, ARL5C, ARMH2, ARR3, ART1, ASB11, ATF6, ATOH7, B3GNT6, BATF, BCAR1, BEX3, BMP3, BTN1A1,
C11orf87, C1QL3, C3AR1, C3orf22, C3orf80, C4BPB, C7orf57, C9orf152, C9orf85, CABCOCO1, CABIN1, CACNG3, CAMK2A, CAMK2B, CAPN7, CATSPER3, CBR4, CCIN, CD28, CD3D, CD5L, CDCP2, CFAP157, CHD8, CHEK2,
CHRNA6, CHST5, CKAP2L, CLCA4, CLN8, CNTF, COA3, COL22A1, COL4A1, COPZ2, CPED1, CREB3, CRH, CXorf65, DDX1, DIO3, DLK2, DPY30, DUSP13B, DVL2, EPB41L1, EXOC3, EYS, F2, FAM131C,
FBXL8, FILIP1, FOXR1, FRS2, FUOM, FZD7, GABRR2, GFI1B, GGH, GLI3, GOLGA6B, GOPC, GPR149, GPR20, GPR62, GRAP, GRHL3, GRIN1, GSDMC, GSTA1, GTSF1, H3C3, HCRTR2, HES7, HNRNPA3,
HNRNPC, HNRNPU, HSH2D, HTR1D, IGFL3, IL22RA1, IL27, IL31RA, IL36R, ISL2, ISLR, ITPRID1, KLK6, KMO, KRTCAP2, LORICRIN, LOXHD1, LRIT3, LRRC4, LRRC74B, LSM2, LTB4R2, MAIP1, MAMDC4, MAP6D1,
MAS1, MDFIC2, MRPL20, MRPL28, MSX1, MT1A, MTHFD1L, MYH7, NBEAL1, NCCRP1, NDUFA12, NDUFS5, NDUFS7, NLRP9, NPIPA3, NPRL2, NR1H4, OR2AJ1, OR2J3, OR2L3, OXGR1, P2RX1, P2RY8, PABPC4, PADI4,
PAF1, PAG1, PANK2, PANK3, PCDHA3, PCDHA7, PCDHGA12, PCDHGA4, PCDHGB2, PEBP4, PLA2G4D, PLAAT4, PLGLB1, PLIN1, PLOD3, POLDIP2, PRDM16, PRDM9, PRKAB1, PRKCA, PROP1, PROSER1, PRR15L, PRSS57, PSG8,
PTH, PTHLH, RAD9B, RANBP9, RAPGEFL1, RAX2, REN, RGS21, RNF113B, RNF122, RNF217, RPLP1, RPS23, RPS28, RTL5, S100A7, S100B, S100Z, SELE, SEMA3G, SERPINB2, SFTA2, SH3BP5, SIX1, SLC13A1,
SLC18A1, SLC25A32, SLC25A51, SLC27A2, SLC2A11, SLC30A4, SLC31A1, SLC31A2, SLC4A1, SMURF2, SOAT2, SPACA5, SPATA31H1, SPATS1, SPHKAP, SPN, SPON2, STK32C, STPG3, SULT1A4, SYCP2, SYNE2, TACR2, TBC1D10C, TBC1D4,
TCP11L2, TENT2, TFEC, TGM6, TLE7, TMEM200C, TNFRSF6B, TNNI2, TNRC6C, TREML1, TRIT1, TRPM1, TTN, UBE2L5, UNCX, UPK3A, VCX2, VTCN1, ZC3H6, ZFC3H1, ZFP92, ZNF503, ZNF627, ZNF723
